Organism: Homo sapiens
Source: BioGRID ORCS
Library: Avana (CRISPRn, knockout, Cas9)
Format: Pool, negative selection
Genes scored: 17670
Analysis: CERES
Hit criterion: Score.2 (FDR) < 0.05
Study: Meyers RM (2017), PMID 29083409

Hits (1839):
RAN, SARS1, RPL37, PSMA3, PSMB3, SS18L2, PSMD7, PSMA6, YRDC, PSMA1, HNRNPK, SNRPD1, POLR3A, EEF2, SNRNP200, TUBB, NEDD1, SPC24, SRSF2, SMU1, VPS25, PSMD14, EIF2S1, RPL23, RRM2,
DPAGT1, ATP6V1B2, POLR2L, RPS29, WEE1, SBDS, CHEK1, XAB2, RPS13, ATP6V1F, RRM1, RPL4, TXNL4A, CDC123, SNRPF, GINS2, CCT3, RNGTT, ATP6V0C, ANKLE2, SNRPB, HAUS1, KIF11, HSPE1, CDC45,
ETF1, SNRPA1, PAFAH1B1, DBR1, KPNB1, VCP, YARS1, WDR43, DNAJC17, RPL11, MASTL, LSM2, CDCA8, DONSON, RPS20, PUF60, RUVBL1, RPS6, RPL9, PRELID1, NSF, FAU, POLE2, PRPF19, PSMA2,
SF3A1, NARS1, AARS1, ANAPC4, RABGGTB, RPA2, POLR1C, PHF5A, ALDOA, RPL10A, BUB3, UBL5, POLR2E, RPL12, RABGGTA, PSMA5, NEDD8, COPG1, PSMA7, POLR2A, RPL18A, GINS1, TUBGCP2, PSMB4, SF3B4,
PFDN2, RPA1, KIF18A, CHMP2A, COPB2, PSMD4, COPA, RNPC3, RSL24D1, NIP7, XPO1, RPLP2, UTP4, ESPL1, INTS6, TBC1D3C, SNRPD2, DTYMK, ARL2, FARSB, PRPF8, NUDT21, RPS15A, PRPF31, CDC5L,
SF1, MAK16, SFPQ, TOP2A, CDC16, CLNS1A, CCT4, RPLP0, POLR2I, RPS11, EIF4A3, PPP2R1A, SPC25, SF3B1, FBL, NCBP2, RPL3, MED30, TRAPPC3, INTS11, U2AF2, CDC23, PSMC6, TARS1, DAD1,
RPS19, GTPBP4, SRP54, SF3B3, PLK1, RPS16, SNAPC1, POLR2J, QARS1, TRMT112, BCL2L1, NELFB, PSMA4, SRSF3, SNU13, SMC2, EIF5, DYNLRB1, DHDDS, CHMP6, SNRPE, CHAF1B, DHX15, SF3B5, RPL8,
PCNA, SBNO1, LTO1, RPL31, ANAPC11, SCFD1, PYROXD1, GCN1, RPL24, HSPA5, TIMELESS, DDX49, SF3A2, RPL7A, RPL18, CARS1, GPN2, DHX37, TTC27, PDRG1, SF3A3, POLR2B, ATP6V0B, CENPW, MTBP,
GPN3, UTP15, PRPF38A, RPL27A, ATP2A2, CHMP4B, SNRNP25, LSM7, POLE, WBP11, RPS28, SNW1, CKAP5, POLR3B, UBTF, NCAPG, RPL27, SEC61A1, EIF3A, BIRC5, CDK7, RBM22, RPL14, POLR2D, RPS9,
RPL32, DYNC1H1, RPS24, SDE2, GPN1, NDC80, RBM8A, BUB1B, HAUS5, AIRIM, USP5, GUK1, MVK, RBM25, LSM8, TUT1, DDB1, DUT, RACK1, CDC27, CDK1, POLR3K, AURKB, MDN1, ISCU,
EIF1AD, TBCB, ZPR1, ACTL6A, RPL17, VPS33A, ATP6V1A, HNRNPC, IARS1, WDR82, RUVBL2, NUF2, ERH, MED11, NFS1, RPL7, POLR3H, HAUS6, NUTF2, SRSF7, PRC1, CIAO3, PCBP2, RPL35, XRCC6,
GEMIN5, TCP1, SYS1, PSMC1, HSPA9, PRIM1, GAPDH, YJU2, PSMD6, NAPA, INTS3, PSMC3, SOD1, COPB1, U2AF1, POLR2C, CWC22, NUS1, TRAPPC4, TBC1D3H, NUP205, SNAPC5, DDX55, SRP14, CDC20,
RCC1, DNAJC9, TRAPPC1, PSMG4, SSU72, LRR1, BRF2, NOP58, NUP43, OSGEP, ALG11, SPOUT1, CDAN1, PSMB2, RRP12, BUD31, CCND1, PABPN1, ANAPC2, LUC7L3, PCBP1, NCBP1, RPL13, DDX56, FCF1,
EIF3CL, PSMD2, RPS27A, RAE1, RPS8, SNRPG, LONP1, CSE1L, ISY1, NUP85, RPL5, GGPS1, EIF3B, ALG2, SRSF1, CRCP, CFAP298, EIF3G, URI1, ZMAT2, UBE2M, CPSF1, RPS12, TSR1, INTS9,
ARF4, PRPF6, ARIH1, BUD23, SLU7, GARS1, KARS1, CLTC, VPS18, PDCD11, WDR75, USP36, POLD3, EIF3I, MTREX, PPA1, RPL36, PSMC5, HMGCS1, RPS17, NXF1, RFC3, CNIH4, UFM1, SART3,
NIFK, CDK9, TRAPPC8, MCM2, PAK1IP1, RPLP1, DDX54, POLR1A, WARS1, RAD21, TRNT1, WDR5, RACGAP1, HAUS4, KIF23, EIF2AK4, ATF4, PSMD3, HSPE1-MOB4, TINF2, DDX41, LYRM4, RPA3, SLC39A7, CDC7,
DTL, DDX10, DARS1, MED8, EIF2B2, SUPT6H, DHX8, BRD4, EFTUD2, RPL15, RPL23A, RPAIN, PSMD1, EEF1A1, SMC4, PFDN6, IMP3, SNRNP35, NUP93, PSMD11, CHAF1A, SAP18, ALG1, WDR74, RPAP1,
NRDE2, PSMD13, EIF3E, SAP30BP, HNRNPH1, GINS4, ZNF830, TRAPPC11, TAF6, NAPG, PGD, ABCE1, CHD4, CHERP, ENO1, NOL10, ST20-MTHFS, TBCD, PREB, HSPD1, TUBG1, MCM7, RFC2, CDC37, PSMB1,
UBC, SNAPC2, POLR1B, EIF3D, KIN, AQR, HEATR1, ZNF207, BANF1, POP5, SSRP1, HAUS3, ELOB, PRMT5, CTDP1, THOC1, RPS3, GTF2B, PPWD1, CAPZB, KRI1, DYNC1I2, SNRNP70, SEC13, ATP1A1,
MMS22L, RPS7, NPLOC4, CCT2, CDT1, NUP133, CCNA2, FERMT2, SMG1, MTPAP, CENPN, EFL1, CHMP5, AFG2B, PIK3C3, RPL19, CNOT3, CIAO1, ECD, PMPCB, UTP20, RPS15, ELP5, SUPT5H, WNK1,
AK6, TAF5, NOP9, COPS6, RMP64, PWP2, RPP21, PC, CACTIN, STX5, EP400, IK, BYSL, CENPK, SNRPD3, TNPO3, EIF4A1, YPEL5, WDR77, CTCF, UBE2I, MARS1, RPL6, TUBGCP4, DDX24,
TLN1, CLP1, KANSL3, MAT2A, CRKL, SACM1L, WDR12, ECT2, FOXD4, RRN3, RPS14, MTOR, WDR70, SMC3, VPS41, PRPF38B, NOP16, RPS3A, COPE, SUPT16H, RSL1D1, CRNKL1, SAE1, SEH1L, ZMAT5,
MCM4, BMS1, ARMC7, POLR2K, EPRS1, DHX9, ITGAV, PELP1, NELFA, PPP1R8, TANGO6, PMPCA, CCT5, SUPV3L1, SNRPC, MCL1, RPL38, MED6, STRAP, LSM6, RPN1, UPF2, NVL, UFD1, ELP3,
POLD1, SRSF11, DDX47, MYC, GSPT1, TRAPPC5, CENATAC, POLR2G, UBA5, CSNK2B, CDC42, IARS2, ZFP36L1, SEPHS2, MCM5, DDX42, INCENP, PPAN, CIAO2B, RPL26, GPX4, NAA50, GINS3, TAF1C, CUL1,
URB1, NRF1, H2BC11, CDK2, VPS28, H3C15, CPSF2, EIF2B4, VARS1, UBR4, STX18, PHB1, TXN, CDIPT, ZNHIT2, WDR55, NOP56, TSC2, RPP40, CPSF3, RPS2, RNMT, PAM16, GTF3A, PRMT1,
PDGFRB, ARCN1, PMF1, CHMP3, GRPEL1, PSMG3, KRR1, TOMM22, CCNK, LSG1, UPF1, VIRMA, SF3B2, HYOU1, PSMD12, VHL, PPIL4, KAT8, TBCA, TMED2, POLR3F, YARS2, PKM, TACC3, MIS18A,
INTS1, PGAM1, JAZF1, TICRR, NOC3L, PTK2, EIF6, HNRNPL, HINFP, NAE1, TSPYL5, RBBP5, UBA2, SEPSECS, RAB7A, LSM3, RPS18, HDAC3, CPSF4, MCM6, EIF3F, HARS1, SNRNP27, CNOT1, EIF4G2,
TUBB8, ANAPC1, ORC6, TPX2, PSTK, WDR18, TRIAP1, SLC7A6OS, NOC4L, TERF2, PHB2, SF3B6, CEBPZ, BRF1, RBM14, FBXO5, NUP62, NMD3, TUBGCP3, BRIX1, POTEG, RBM17, NAT10, ATP6V1E1, RPL17-C18orf32,
ZBTB35, TBCC, RPS5, FGF10, LSM4, AQP7, PRPF4, C19orf25, EIF2B3, TTK, TMA16, PTPN23, ESS2, MSTO1, THOC7, POLR3E, HNRNPU, CBFB, GBF1, CEP192, AFG3L2, SART1, PDCD2, YY1, KTI12,
SYMPK, ANKRD20A2P, PSMC2, ZNF559, RANGAP1, SNAPC4, TOP3A, PSMD8, TRRAP, DDX51, SPCS3, PPP1R10, POLA2, AURKA, CCT6A, IMP4, TOMM40, SMN2, ACTR2, UBA3, CCT8, EPN3, NSA2, PES1, NOP2,
TONSL, PNN, PRELID3B, WDHD1, ELP6, DDOST, POLR1F, NDC1, CDC6, NOTCH2NLA, EIF3M, UBA52, PRPF3, MFAP1, NUP214, TIMM10, NUP155, GTF2A2, GNL2, POLR2F, GTF2E1, RPP30, BANP, FBXW11, RPS25,
MCM3AP, EXOSC4, GJA3, GRWD1, SNF8, LTV1, SUGP1, KDM2A, RBMXL1, NOL9, SKA3, SMG6, USP8, ALG14, SNAPC3, PI4KA, ARGLU1, ELP1, CDC40, DMAP1, SRRM1, ACTR8, HIRA, RNPS1, ATR,
RPSA, SON, FAM86B1, ZNF254, AKIRIN2, SMG5, CMPK1, MED17, C19orf53, POLR1H, RNF4, HMGCR, SRP72, ATP6V1D, IPO7, EEF2KMT, ZC3H8, MRGBP, DHX33, SENP6, CDC73, NBAS, HNRNPM, ILF3, FNTB,
MAD2L1, DDX6, DCTN6, SNIP1, ACIN1, EBNA1BP2, LARS1, OTOP1, TARDBP, DCTN3, EXOSC2, ATP6V1G1, NACA, NUBP1, DLG1, PCF11, TAF7, XRCC5, KANSL1, FARSA, RPE, RFT1, DDX18, RRP1, NBPF11,
PPP1R12A, DPH3, RFC5, KAT5, PPP2CA, YKT6, SMNDC1, DCTN5, FAF2, NUDC, NLE1, PAF1, INTS7, EXOSC8, THOC5, IPO13, RBM19, NUBP2, DCTN2, DNM2, FAM25G, H2BC6, IFITM3, SGO1, UBAP1,
PFDN1, MED22, RGPD6, NOP14, KLC2, MRTO4, TPP2, UTP3, ESF1, LETM1, DCLRE1B, MOCS3, MVD, POLR2H, SMARCB1, UQCRH, RUMY2, INTS5, TMED8, PPIE, TUBA1C, GTF3C2, NCKAP1, COPS5, BORA,
GMPPB, WDR7, GGTLC2, RPL37A, CSTF1, XRN2, NUP54, EEF1G, DICER1, RBM39, CIAPIN1, POLR3C, EIF3H, YBX1, ZFP90, DHX16, NOL11, PLA2G10, UTP23, CPSF6, RPS23, RIOK2, CHMP7, MNAT1, WDR25,
TUBGCP5, MED26, WDR3, AHCTF1, EMC3, FMC1-LUC7L2, ZSCAN20, MMS19, USPL1, NOL6, RAC1, RIOK1, ACTR10, ST20, HAUS8, THAP1, TPR, PPARGC1B, OR7D4, TMED7, RNF14, PRPF40A, GRB2, PRRC2A, ZNF382,
OR5K2, GTF2E2, EFR3A, PPP1R11, ZC3H18, ASNS, PSMC4, H2AC20, NOP10, INTS8, MCM3, NCAPD2, PI4KB, YAE1, RPP14, ACTR1A, H2BC13, ELAC2, EIF2B1, RCL1, NELFCD, RAD9A, SPCS2, MED4, TBL3,
STRN, ABCF1, UBE2H, EXOSC10, U2SURP, GTF3C6, DDX23, RAD51, MAD2L2, NDOR1, SETD1A, PKMYT1, TSG101, EEFSEC, RHOA, RPAP2, BCAR1, GOLGA6A, CDK11A, GTF2A1, METAP2, TSC1, PIK3R4, RTF2, CWC27,
FOXF1, OR4F4, INTS4, VPS13D, SKP1, ETFB, CINP, LCE1C, NFYB, THOC3, RPTOR, UFL1, EIF4E, SEC61G, NOB1, TAMM41, EXOSC6, SRP68, SIN3A, TIPIN, URM1, VMP1, LSM5, ZNF492, POLD2,
OR2T3, TOP1, UBE2N, TMEM258, AGAP6, MIS18BP1, PPP1R2, NOL12, PDE4DIP, PELO, RPF2, ANAPC5, SYF2, RPL34, COPS3, MIS12, HMGN2, C3orf38, BOP1, EIF5A, SNUPN, RBBP8, METTL3, CSTF3, SOCS3,
ATP6V1H, RARS1, TUBGCP6, H2BC4, MRPL21, ZNF317, SEM1, CCDC174, DDX19A, NFYC, NUP98, LINC03124, ELP2, NUDT4, NOL8, ZNF763, NUP35, UBE2D3, VPS51, PWP1, CTR9, SDC1, MARS2, NUP160, PDCD6,
NUP88, SPTSSA, NFRKB, CMTR1, RTF1, OR8D1, BAP1, PTPA, PSME1, TTI1, UTP18, TIPARP, NPB, TBCE, TSEN54, ATP6V1C1, PAXBP1, RBBP4, GOT2, CEP131, GNL3, CCDC59, ZNFX1, POC1A, H2BC14,
UBE2L3, SPRTN, SLC38A2, GYS1, NUP107, TIMM23, TRIP13, AFG2A, GPS1, ALG1L1P, HGS, INO80, RRS1, SFSWAP, KANSL2, MED18, NSMCE1, ITGB5, SMC5, CTNNBL1, CXCL14, VMA22, RBM28, DDX27, KCMF1,
GALP, OR2M3, DNAAF10, HSD17B12, EIF4G1, ALYREF, DDX59, SEC16A, ARPC4, PPP6C, PFDN5, SRP9, CCNB1, MEPCE, PDAP1, LRRC37A3, CCNL1, CCT7, DSN1, ARFRP1, RTRAF, TAF1B, KEAP1, RAB18, DNAJA3,
NOL7, THG1L, GTF2H1, CCNH, SRBD1, RUNX2, KRTAP4-2, MPHOSPH10, CTU2, RBBP6, CLSPN, SRSF10, TRMT5, GGNBP2, ADSL, TXNL4B, CUL2, TEX10, BDP1, INPP5K, KRABD5, SKP2, TFIP11, EWSR1, YEATS4,
BNIP1, COPS8, NCAPD3, IPO9, TOPBP1, VMA12, NAA25, XPO5, DDX19B, NBEAL1, XRN1, URB2, 729574, ELMO2, NDUFS5, TP53RK, WSCD2, PSMB5, PABPC1, IFITM2, CENPC, ACTR6, RPL7L1, WDR24, OR1J1,
FIP1L1, VRK1, PCYT1A, ILF2, FBXO42, H2AC18, SPDL1, NBPF3, ADRM1, RANBP2, OR6F1, UTP11, BCCIP, GTF2F2, ARL4D, ARF1, CUL3, VPS29, H2AC4, RBAK-RBAKDN, FOXL2, EXOSC3, PCID2, CDCA5, C1QTNF4,
ARRB1, PPRC1, RSRC2, OR1D2, ATL2, CENPT, NPAT, CHORDC1, CYFIP1, BUB1, ZNG1B, TRPV3, NSMCE3, EXOSC5, GTF3C5, SRP19, PSMG2, HSF1, ACTR1B, TUBA1B, ROMO1, ACTB, RTCB, TEAD1, MARCHF5,
FAM32A, POT1, METTL16, RPL13A, EIF4B, KIF15, TAF8, NOPCHAP1, VPS39, SNRNP48, HAMP, PISD, AAMP, KRTAP5-7, PPP1CB, ERCC2, MAP2K7, GLRX5, PLRG1, TBC1D3B, TAF10, MYADM, TSFM, MED28, CDRT15P3,
RPL36AL, DDX39B, PPM1E, H2AC13, CHCHD1, NUCB1, RAD17, OR7A10, XRCC3, NRBP1, WDR26, NCAPH, IFT70A, SUGT1, H2AC12, RPAP3, GOSR2, OIP5, SNRNP40, NXT1, COG3, EMC7, CHGA, EIF5B, SHQ1,
TOMM20, PDCD6IP, RPS21, TIMM44, ISCA2, POLR3D, POGZ, RINT1, SURF6, SUCO, DDX20, EXOSC7, MZT1, RRP15, SPTLC1, MRPL4, CENPA, TUBA1A, CHTF8, RHOQ, NAA15, H2BC18, RAD51C, TAF1D, COPZ1,
RPN2, ZNG1C, RRP7A, TAF2, RPS10, RAB4A, ZBTB11, ING3, SCAP, ORC1, KIFC2, PPP1R7, AATF, PNPT1, BARD1, SLC7A8, TGS1, CNOT9, CBX1, UTP6, NEMF, GET3, DHPS, FGFR1, CHLSN,
PSMB6, ATP5MF, RPL30, TIMM13, CENPH, ATRIP, MAEA, COX17, PNKP, GTSE1, ARF6, MYO1H, NHP2, MLST8, ELOVL1, UFSP2, INTS2, TFRC, FDPS, OR4N2, SUDS3, UBR5, RPF1, PPIL1, PPP4C,
SPATA31A6, OR10Z1, BCLAF1, MYBBP1A, FKBP3, YTHDC1, TTI2, ASB4, SYT1, ZCCHC9, RBM42, TICAM2, DR1, PIK3CA, DNM1L, MAGOH, CHCHD4, INTS12, YJU2B, HLA-C, SASS6, MRPL43, H3C13, TPT1, GAK,
COL11A2, POP1, CYP2A13, TMX2, COX5A, SKA1, SRRT, BUD13, GTF2H4, PDCD7, MRPS21, TAF12, NCAPG2, CEP55, NHLRC2, DEK, UFC1, THOC6, PPAN-P2RY11, UBXN4, ARGFX, EXOSC1, PAXIP1, ZNF574, STAT5A,
ZBTB17, ZNF284, MED20, PXN, SLC1A5, SARNP, TNNT2, EXOSC9, CDC25B, SMG7, CTDNEP1, EIF2B5, PPIAL4G, OR2T29, LSP1, RAD51D, MSRB1, PRPF18, ABCG1, ARPC3, MBD3L2, NELFE, UBQLN4, ISG20L2, VPS4A,
RAD52, NSL1, RAB10, SDHD, TERF1, DRD5, CNN2, CWF19L2, TSEN2, TARS2, MST1, ZFP69B, SAP130, ATG9A, AAAS, WWTR1, RBM48, SNAP29, MKNK1, PDPK1, ZEB1, SUPT4H1, NOP53, TOR2A, METTL14,
INS, ZNF442, H2AC14, EMC1, CDK4, OR11H1, CHMP1A, LRRC37B, COX7C, SMARCE1, OR2A4, ZFYVE19, DIS3, RELA, BRCA1, CCAR1, PTPN11, CFD, COPS4, HJURP, RPS27, ZW10, ATP1B3, EXOC3, DCTN1,
TBX3, POP7, TELO2, KRT10, NDUFA6, INTS14, PLEKHG3, UTP25, TMED10, TSC22D2, GPATCH1, COASY, GNB1L, ZNF728, MMACHC, WDR1, NUP58, IRF2BP2, SLBP, ANAPC13, ZNHIT6, SETD2, LSM12, E2F6, PNISR,
IDI2, OR2T4, ABCB10, MCRS1, RBM33, DERL2, TBL1XR1, SH3RF2, FASN, MRPS23, KRT18, ZNF676, PHAX, OR2A1, CCDC86, MED7, GPHRA, SARS2, OR2T5, CDC26, MOG, FDXR, NDUFA11, UCHL5, GLE1,
STON1-GTF2A1L, PNO1, RAB11A, WDR83OS, NASP, TMEM184A, ZNF407, WAC, COG2, WTAP, NOLC1, OR4F21, FOXD4L6, IPPK, SOX9, LTB4R2, LTBP3, SETDB1, MRPS7, HMGA1, ZWINT, AGAP5, EAF1, MPC2, SLC25A48,
LSM11, USF2, SDAD1, RNF5, ZCRB1, TTC4, PRODH2, MRPL27, RNF20, FEN1, SMC6, SLC33A1, CDCA3, MRPS34, USE1, OLFML3, TIMM9, GTF3C3, DSCR4, SLC2A1, MRPL12, ZNF692, ASF1B, OR51E1, NDUFB4,
JUN, PPIL2, SDHAF1, PCNX3, ARMH3, MED9, TTC1, ODR4, ATP13A1, PABPN1L, KRAS, PAK2, KNL1, NR2C2AP, SERBP1, VARS2, VPS35, DNAJC11, ELOA3BP, IBA57, MAD2L1BP, USP17L5, MRPL10, CFDP1, TRAIP,
NCAPH2, CTAGE9, MARK2, GLUL, DNMT1, STUB1, NUP153, CSDE1, METAP1, OPA1, MAU2, ANKRD18A, MED21, TPI1, EXOC5, WDR33, DCTN4, EGLN2, DPH6, TRAPPC2L, ARPC2, ZNF236, SKIC8, MIOS, VPS37A,
CERS2, SRCAP, KRTAP5-9, DDRGK1, ARHGEF7, FXN, NKAPD1, TIMCC, CENPE, POLR1E, ERCC3, GSTT2B, PRKRIP1, ICE1, PPIAL4D, C2orf69, POLG2, TIGD1, MRPL57, NSD1, POTEC, TRA2B, PSMG1, ZBTB7A, CRIPTO,
MOK, NOC2L, MRPL33, OR7A17, NPIPA5, NAF1, RB1CC1, NDUFB8, CMKLR1, VPS16, PYM1, RPL41, H2AX, PDCL, GTF3C1, RFC4, SPDYE1, MBTPS1, CYC1, CFAP77, TFB2M, ADAT2, PCSK9, OR4K1, ZNG1E,
MRPL53, ATXN7L3, MYH9, SEPHS1, YAP1, DMRTA2, SLC39A5, THAP12, BRD2, HSCB, PPY, DNM1, DOLPP1, RNF123, LURAP1L, RABIF, EXOC4, OSTC, KIF2C, UQCRC2, DDX11, GOLGA6L6, PRDM10, SDHAF2, ZC3HC1,
OR1E2, EIF1, PPP1CA, RPL29, PTPN1, NAA20, MFN2, KIF14, MEN1, ZNF217, ZDHHC11, SRPRA, LPA, MSL1, MT2A, CACNB3, NPIPA1, ACTR3, BRK1, INTS13, STIMATE-MUSTN1, RIF1, UROD, FOSL1, TNNT1,
ATP5F1D, NSMCE4A, ELL, NPHS1, GMPS, INTS15, ATG14, IPO11, CTU1, BRD1, PSG8, SLC9B1, PDS5A, VCL, RMI1, CMIP, LAMTOR2, STT3B, GPT2, ABHD17A, EIF3J, PPP4R2, RRP9, BCAS2, KCNC3,
INTS10, EXOC1, RBX1, SLC25A19, CRK, COG4, TKT, RPP38, H2BC10, OGFOD1, H2AC8, SETD5, H2AC6, POP4, PRORP, ZNF468, ACACA, H2BC7, ANKRD54, MANF, OR4C6, NIPBL, YEATS2, COPS2, CHKA,
CCDC159, KATNB1, UBE2C, BLTP2, C9orf78, WDR46, MED27, PTCD3, FOXD3, ZNF816-ZNF321P, PGS1, KLHL11, FRG2, WBP1L, PGM3, MTRNR2L1, TRIM49C, ANAPC10, MRPL49, QKI, LARP1, DIPK1A, NDUFAB1, NCOR1, SDHA,
H2BC21, PDZK1IP1, RIMKLA, RTTN, RBSN, OR1J4, WSB2, SLC35B1, AMY2A, CLCC1, NDUFAF3, SRFBP1, PFN1, CTC1

Screen: Cell-essential genes in T98G
To identify gene hits at an FDR < 0.05, ORCS estimated FDRs for the CERES Avana dataset using customized gold-standard positive and negative sets of genes. The custom positive set included genes essential in at least 90% of cell lines in both the CERES Avana dataset (PMID:29083409) and the 10 lines included in Bertomeu et al. (PMID:29038160). The custom negative set included genes essential in zero cell lines from one of the two datasets and in <=10% of the other dataset.
Cells: T98G (Glioblastoma Cell Line)
Setup: Timecourse, 21 Days
Phenotype: cell proliferation
